CA-67-IB54_0.01uM
Homo sapiens, Harmonizome dataset NIBR DRUG-seq U2OS MoA Box Gene Expression Profiles

Dose=0.01uM, (R)-N-(furan-2-ylmethyl)-2-(2-methoxyphenyl)-2-(2-oxo-1,2-dihydroquinoline-6-sulfonamido)-N-(thiophen-2-ylmethyl)acetamide, OGT (O-linked N-acetylglucosamine (GlcNAc) transferase) inhibitor targeting OGT (Novartis, 118634407)

Link: https://pubchem.ncbi.nlm.nih.gov/compound/118634407
Set type: drug perturbation
Association: gene-drug perturbation associations by differential expression of gene following drug perturbation
Measurement: gene expression by RNA-seq

Increased expression (19):
- RPL38 (ribosomal protein L38)
- RPS29 (ribosomal protein S29)
- BUD31 (BUD31 spliceosome associated protein)
- RPS14 (ribosomal protein S14)
- RPS21 (ribosomal protein S21)
- ROMO1 (reactive oxygen species modulator 1)
- RPL41 (ribosomal protein L41)
- RPS27 (ribosomal protein S27)
- RPLP1 (ribosomal protein lateral stalk subunit P1)
- UQCR10 (ubiquinol-cytochrome c reductase, complex III subunit X)
- RPL35A (ribosomal protein L35a)
- S100A2 (S100 calcium binding protein A2)
- RPL37 (ribosomal protein L37)
- RPLP2 (ribosomal protein lateral stalk subunit P2)
- UQCR11 (ubiquinol-cytochrome c reductase, complex III subunit XI)
- RPL37A (ribosomal protein L37a)
- RPS3 (ribosomal protein S3)
- RORC (RAR related orphan receptor C)
- RPS13 (ribosomal protein S13)

Decreased expression (1):
ARID1A
